Organism: Homo sapiens
Source: Harmonizome dataset CM4AI KOLF21J CRISPRi Gene Perturbation Atlas
Set type: gene perturbation
Association: gene-gene perturbation associations by differential expression of gene A following perturbation of gene B
Measurement: gene expression by RNA-seq

Increased expression (222):
FAM216B, SH2D6, WFDC8, BDKRB2, TAL2, DDX43, CXCL1, MYOM3, GDF6, HUS1B, SAMD11, LMOD3, C1QL4, AMER3, ELOVL3, TMEM86B, LIPH, PFKFB1, SLC35G5, HIGD1C, C2orf78, ZC2HC1B, ZNF541, ATP1A4, CCDC68,
MYBPC3, LMO1, PCDHB1, CABS1, UPB1, DDN, CLEC14A, LRRC14B, OR10A6, UCP1, NPIPA8, CRYGB, ST6GALNAC1, NMUR1, BFSP2, ATOH1, CAPS, HLA-DPA1, S100A2, COPZ2, DSG2, SIGLEC9, ASB10, ABCG5, PTGFR,
BAAT, GNAT3, OR2AJ1, MPP4, CEMP1, DRC5, MGAM, SRGN, FIMP1, MLN, IQCF1, TRIM31, LOC124901449, DOK7, PMIS2, CCN5, TRARG1, CIMAP1A, SPATA31H1, TEX53, SPEGNB, MINDY4B, LHFPL7, PPDPFL, H2AP,
OR51M1, ARMCX5-GPRASP2, GATA6, SPDYE6, ARHGDIB, P2RY6, GPR6, SBK3, CFHR3, TPBGL, GPR75, ACTRT1, OR5H6, MTNR1B, CSF2, ZAR1L, TACR2, S100G, TLR7, CBLN2, PTGDR2, VIT, SLFN11, GNG8, CTXN2,
LGALS12, SLC25A34, TSPAN19, UTS2B, ADRA1B, ERMN, FBXO39, KCNA1, TGM6, SLX1B, DCT, TMPPE, SPEF2, TG, SYNGR4, IFITM5, PRR15L, OTOP2, MTG2, DCAF8L1, NCR3, FUT5, PSG3, THBD, ADAM20,
ADAM12, DRC1, CLEC1A, TPH1, HKDC1, COX7B2, TP53INP2, P2RY10, OR52N2, MRGPRX3, RHOJ, TESPA1, EDN1, CABP5, OR6B1, KCNA7, OR2L3, S100Z, PITX3, RNASE13, COMP, TMEM184C, GRM3, DEPDC7, MYL5,
RNF130, SPTSSB, JKAMP, PCDHA4, DAGLB, KDM6A, SYT9, LPP, CCDC163, LOXL4, IRX3, TTC6, DSC2, ADAMTS4, GAD2, NOD2, PTK6, GINS3, PPP1R36, ETV1, GFER, CLUH, GPR160, LTO1, SKIC2,
ILK, RFC3, EFCAB9, GEMIN2, KLHL9, PPCS, DAND5, PROX1, HNRNPR, RHOQ, NACA, SYTL4, KLB, ZDHHC1, IGBP1, ASAP3, TPST2, TM9SF1, SDHD, ZFR2, ZNF425, IPO11, STEAP2, GRB7, ZDHHC13,
ERCC5, UNC13A, GPRC5C, PGBD2, UBP1, MALL, TTC23, ZDHHC17, SHKBP1, MPHOSPH8, BAG5, EXOSC5, FNDC8, GABRG1, SH2D4B, NFE2, GSTM2, TMEM106A, TSHZ1, MMP2, HCN4, TOB2

Decreased expression (100):
CPB2, PIRT, PRDM1, CFAP276, NIPAL4, ANKRD61, KRT222, TSLP, MAGIX, DQX1, CLDN16, GFI1B, TNFRSF18, LY6G5B, RHBG, LCAT, A1CF, GABRA4, KLRK1, NMBR, B3GALNT2, SLITRK3, NSMAF, CHRNA9, TLDC2,
ANXA1, CHCT1, DPPA3, TMEM256, HSPA12B, ZC3H12A, DDIT3, ARG2, CREBRF, VRTN, ABCB5, ZDHHC4, SAYSD1, NRG4, OPTC, PTTG1IP, TTC5, PPP3CA, MOB3C, ZMYND12, ARRDC2, LONRF1, CBX7, CDC37, RNPEPL1,
MRTFA, RAG1, SPHK1, CNTFR, MROH5, SMIM30, EP300, EVI5L, H1-5, CCDC30, ZNF532, PYCR3, AOC3, H2BC26, IQUB, MRPL53, SHISA7, IQCH, CCND2, HTR3E, HYPK, ING1, PDZD4, HS1BP3, DUSP11,
RNF216, STEAP1, USP42, WIPF1, ZSWIM5, PTCHD1, KLHL2, RBM8A, TNFRSF21, NTAQ1, SEMA7A, WDR35, ADARB2, TBC1D2B, FER, ATP2C1, USP13, ARRB1, HSPBP1, PCCA, GIGYF1, ELMO1, D2HGDH, BTG3, TOE1

Set: FH
fumarate hydratase. The protein encoded by this gene is an enzymatic component of the tricarboxylic acid (TCA) cycle, or Krebs cycle, and catalyzes the formation of L-malate from fumarate. It exists in both a cytosolic form and an N-terminal extended form, differing only in the translation start site used. The N-terminal extended form is targeted to the mitochondrion, where the removal of the extension generates the same form as in the cytoplasm. It is similar to some thermostable class II fumarases and functions as a homotetramer. Mutations in this gene can cause fumarase deficiency and lead to progressive encephalopathy. [provided by RefSeq, Jul 2008] (NCBI Entrez Gene Database, 2271)
